# Perturb_17561_KD_DEDD_SRP198555

Organism: Homo sapiens
Source: Harmonizome dataset PerturbAtlas Signatures of Differentially Expressed Genes for Gene Perturbations
Set type: gene perturbation
Association: gene-gene perturbation associations by differential expression of gene A following perturbation of gene B
Measurement: gene expression by RNA-seq

KD perturbation targeting DEDD in triple-negative breast cancer cell MDA-MB-468 cell line (Study accession: SRP198555) (PerturbAtlas)

Increased expression (100):
HSD17B10 KLHDC3 IGFBP5 GABBR2 ANPEP LGALS3BP ID4 BARX2 NT5E KRT17 KRT80 LBH SET TNRC18 CRISP3 IER3 EVI5L SRPRA TMED4 EHD1 NECTIN1 S100A2 NRK USF2 RPSA
NQO1 HIP1R SPINT1 EIF3G RPS27 DDA1 SLC6A9 NEURL1B IFFO2 AKR1C2 CNN3 MKNK2 ARHGDIB ACTN1 RPL27 UBA52 PIP4P1 STARD10 GCAT CNOT12 HSP90AA1 RPL8 DDR2 ID3 RPS25
FKBP4 JUND DUSP16 ERRFI1 CLU RPL4 MGAT4B HMGN2 DRAP1 KRT5 MARCKSL1 RPL15 RAI14 INHBA CD24 SYT7 CPTP TCP1 MYBL2 SPC24 RPL17 MAF1 KCNN4 LRP5 GLA
ZNF703 RPL27A ATG4D DNM3 CHPF RPLP0 MBOAT1 PAK4 STIP1 AKIRIN1 RPS3 SLC45A3 H2AC25 MAB21L4 SLC2A1 SCRIB RPL14 EPHX1 YES1 SS18 LAGE3 RPS8 GPI H2AX PFKP

Decreased expression (100):
- PTTG1IP (PTTG1 interacting protein)
- CLDN1 (claudin 1)
- SCD (stearoyl-CoA desaturase)
- C3 (complement C3)
- MSN (moesin)
- MUC16 (mucin 16, cell surface associated)
- CP (ceruloplasmin)
- MSMO1 (methylsterol monooxygenase 1)
- HMGCS1 (3-hydroxy-3-methylglutaryl-CoA synthase 1)
- CD46 (CD46 molecule)
- TNFAIP2 (TNF alpha induced protein 2)
- LPIN1 (lipin 1)
- DEDD (death effector domain containing)
- A2M (alpha-2-macroglobulin)
- ASS1 (argininosuccinate synthase 1)
- ENOPH1 (enolase-phosphatase 1)
- S100A7 (S100 calcium binding protein A7)
- ATP9A (ATPase phospholipid transporting 9A)
- CASP14 (caspase 14)
- TMPRSS4 (transmembrane serine protease 4)
- KIAA1549L (KIAA1549 like)
- PXDN (peroxidasin)
- S100A7A (S100 calcium binding protein A7A)
- RIPOR2 (RHO family interacting cell polarization regulator 2)
- NCOA7 (nuclear receptor coactivator 7)
- RARRES1 (retinoic acid receptor responder 1)
- HLA-B (major histocompatibility complex, class I, B)
- NNMT (nicotinamide N-methyltransferase)
- TLE3 (TLE family member 3, transcriptional corepressor)
- ICAM1 (intercellular adhesion molecule 1)
- FGFBP1 (fibroblast growth factor binding protein 1)
- FASN (fatty acid synthase)
- RAB31 (RAB31, member RAS oncogene family)
- PEG10 (paternally expressed 10)
- SLC1A3 (solute carrier family 1 member 3)
- PGM2L1 (phosphoglucomutase 2 like 1)
- ASPH (aspartate beta-hydroxylase)
- DST (dystonin)
- SSR1 (signal sequence receptor subunit 1)
- HMGCR (3-hydroxy-3-methylglutaryl-CoA reductase)
- ITGB8 (integrin subunit beta 8)
- PRR5L (proline rich 5 like)
- SERPINB5 (serpin family B member 5)
- LAMB1 (laminin subunit beta 1)
- KITLG (KIT ligand)
- NELL2 (neural EGFL like 2)
- CASP10 (caspase 10)
- ITGA3 (integrin subunit alpha 3)
- PARP4 (poly(ADP-ribose) polymerase family member 4)
- PTPN13 (protein tyrosine phosphatase non-receptor type 13)
- CLIC5 (CLIC family member 5)
- PPM1E (protein phosphatase, Mg2+/Mn2+ dependent 1E)
- IDI1 (isopentenyl-diphosphate delta isomerase 1)
- TNS1 (tensin 1)
- FDPS (farnesyl diphosphate synthase)
- KRT6A (keratin 6A)
- CUEDC1 (CUE domain containing 1)
- CUL4B (cullin 4B)
- CNOT6 (CCR4-NOT transcription complex subunit 6)
- ACSL4 (acyl-CoA synthetase long chain family member 4)
- COL5A2 (collagen type V alpha 2 chain)
- MUC1 (mucin 1, cell surface associated)
- STT3B (STT3 oligosaccharyltransferase complex catalytic subunit B)
- DPY19L1 (dpy-19 like C-mannosyltransferase 1)
- IGSF3 (immunoglobulin superfamily member 3)
- LSS (lanosterol synthase)
- CAMK2N1 (calcium/calmodulin dependent protein kinase II inhibitor 1)
- TMEM87B (transmembrane protein 87B)
- GPC4 (glypican 4)
- AHNAK2 (AHNAK nucleoprotein 2)
- SLC16A1 (solute carrier family 16 member 1)
- GPRC5A (G protein-coupled receptor class C group 5 member A)
- ASCC3 (activating signal cointegrator 1 complex subunit 3)
- PTPRS (protein tyrosine phosphatase receptor type S)
- ALS2CL (ALS2 C-terminal like)
- MAP2K1 (mitogen-activated protein kinase kinase 1)
- TUBB6 (tubulin beta 6 class V)
- CYP26B1 (cytochrome P450 family 26 subfamily B member 1)
- SON (SON DNA and RNA binding protein)
- PTP4A2 (protein tyrosine phosphatase 4A2)
- VAV3 (vav guanine nucleotide exchange factor 3)
- MAPK8 (mitogen-activated protein kinase 8)
- TNPO1 (transportin 1)
- MIGA1 (mitoguardin 1)
- SC5D (sterol-C5-desaturase)
- ITGAV (integrin subunit alpha V)
- PSAT1 (phosphoserine aminotransferase 1)
- CAPN13 (calpain 13)
- MGAT4A (alpha-1,3-mannosyl-glycoprotein 4-beta-N-acetylglucosaminyltransferase A)
- ATP11A (ATPase phospholipid transporting 11A)
- TNFSF10 (TNF superfamily member 10)
- LIMA1 (LIM domain and actin binding 1)
- HIPK1 (homeodomain interacting protein kinase 1)
- RAB11FIP2 (RAB11 family interacting protein 2)
- VEGFA (vascular endothelial growth factor A)
- B4GALT5 (beta-1,4-galactosyltransferase 5)
- MMP7 (matrix metallopeptidase 7)
- GNAQ (G protein subunit alpha q)
- ANXA8 (annexin A8)
- ABCC3 (ATP binding cassette subfamily C member 3)
